Gene list: GSE164874 5 V 2 PREDNISOLONE HUMAN
Species: Homo sapiens
Database: Enrichr library RummaGEO DrugPerturbations 2025
Study: GSE164874
Set type: genes differentially expressed after treatment with a drug or compound
Resource: https://rummageo.com/

Up-regulated or higher (225):
CA10, MAPT, ITM2A, KY, ZIC1, SEZ6L, RPL6, RPL37, RPS8, NPAS3, RPS25, TMOD1, CCN3, ATP1B2, CSMD1, RPS12, RPL10A, CDHR1, PDZRN4, ENO2, ALDH1A1, MOXD1, CNIH3, CTSK, LGI1,
RPL26, B3GAT1, CTNND2, YBX1, TCEA3, ADGRB3, ALX1, CTSH, ADGRL3, NNAT, LMOD3, RPS6, ICAM5, GAP43, SIPA1L2, AHCYL1, GPR26, MYOT, CRYL1, MGP, MYO1E, PTPRZ1, RPL7A, WIPF3, TTBK1,
GPR37, PDE2A, TPD52L1, CKMT2, MAG, KIF5C, ADAMTS9, SLITRK1, MYH8, RTF2, RPS4Y1, AHCYL2, DIPK1C, ENPP2, ARPP21, CNTN2, ABI3BP, PLP1, RPS27, EEF1B2, SOX2, AMPH, P2RY1, GFAP, FABP7,
EGF, RPL7, CDCP2, RPL5, THBS1, WNT7B, TAFA4, NSG2, MAPK4, NR3C2, RPS18, MYBPC1, CPM, TMEFF2, RPL19, EGFL6, EIF3H, TMEM132B, DPYSL3, LRRC7, RPL15, RPS24, BCAS1, MATN4, ANGPTL6,
RPL37A, ATCAY, EIF3D, HOXC8, PRR32, IGSF10, CRISPLD2, PALMD, MEST, RPL12, RPS21, RTL1, PLPPR2, HOXB9, NRN1, ADD2, DAB2, EEF1A1, CACNG5, HHIP, PTGIS, SCARA5, SLC24A4, CTNNA2, RPL35A,
H1-0, RGS10, NDRG4, HTRA1, GPNMB, GNAO1, BAALC, RPS4X, RPS20, RPL11, SRRM4, MYBPC2, RPL9, LHX6, SALL3, MAFA, EPB41L3, SFRP4, RDH12, NOVA2, TMEM200C, RPL31, NTRK2, METAP2, SLC1A3,
SIAH3, SCRT2, RPL23A, RPL34, GPX7, MYL1, EIF3L, TAC1, RPL38, CHODL, EIF1, SHISAL1, RPS3A, YIPF7, NCAN, CAPN3, MYOZ2, DNER, PDE4B, RPL30, RPL14, RPL21, RPL27, SMOC2, PRL,
MLC1, BCAN, SLIT3, RPS23, ROBO2, VSTM4, RFX4, C1S, GABRQ, RPL39, OLFM1, RPL17-C18orf32, RPS13, FGFR2, TRIM9, HOXB8, RPL4, RFTN1, LZTS1, RAB6B, EEF1G, APCDD1, RPS11, RPL23, JAM2,
AKAP4, FAM181B, SEPTIN3, ANK3, STK32A, MICU1, PLPP1, ADGRG1, RPS7, RPL41, KCNJ10, FZR1, RPS27A, RPL32, RPS17, ATP1B4, GALNTL6, RPS15A, RSL24D1, NDUFS4, FAM131B, UBXN1, STMN2, FMN2, PTPRE

Down-regulated or lower (131):
A2M, ABAT, ACACA, ADGRG5, AMOT, AMOTL1, AOPEP, APLNR, BRI3BP, C3orf52, CCNB1, CD247, CDCA2, CDH19, CDH2, CENPN, CHD7, COL15A1, COL2A1, COLGALT2, CPVL, CUBN, DHFR, DHX9, DNAJA1,
DRC11, DSPP, DYNC1I1, DYRK3, ETS1, EXO1, F13A1, FAM111B, FBN1, FKBP5, FOXO3B, FREM2, GABRB2, GABRB3, GBP1, GGA2, GJA5, HEY1, HMGA2, HNRNPA2B1, HNRNPD, HNRNPM, HOXA5, HRK, ICE1,
ICMT, IGF1R, IGF2BP1, IGSF9B, ITGA3, JAK1, KIF23, KLHL14, KPNA2, LAMB1, LAMC1, LAMP3, LIN28B, LY75-CD302, LYPD6, MAP4K4, MCM4, MCM6, MELK, MEOX1, MESD, MXRA5, MYH10, MYH7B, NANOGP8,
NASP, NBPF15, NELL2, NPRL3, NR2F2, NRCAM, NRK, OR6B1, OSBPL6, PAX3, PCNA, PCYT1A, PDE1C, PDIA3, PIK3R3, PITPNM3, PLCB4, PLXDC1, PRDX1, PRKCA, PTMA, RAB15, RBPMS, RDH10, RNF24,
RRM2, SCD, SERPINB9, SERPINE2, SFPQ, SIM1, SIM2, SLC10A1, SLC22A23, SMARCC1, SOAT2, SPON1, SPRED2, STC1, SULF2, TCAF1, TDO2, TEX2, TFPI2, TGFBI, THEM4, TMEM131, TNIK, TPM4, TPX2,
TRAK2, TRPC6, TULP4, UGGT1, UTP20, ZBTB2
